Silenced gene: ZBTB3
Species: Homo sapiens
Database: CM4AI KOLF21J CRISPRi Gene Perturbation Atlas, Harmonizome

Up-regulated genes (235):
TMEM176B, BPIFC, TCP11, ZNF770, LGI1, GDF9, CD300A, ERBB2, MAP6, GDF6, CST1, SLC46A2, FDFT1, CASP2, BOLL, ABAT, INSM1, FAM9B, ACER1, ALX4, SPATA25, TAS2R13, ARL13B, LUZP4, ACSBG2,
DNAH10, OPN1SW, SMIM28, EFCC1, EGFL6, GH1, CHRNA2, SMIM31, NMUR2, FAM234A, UNC93A, STARD10, NUDT7, IRX1, FBXL6, CXCL14, ARHGAP36, CCDC43, GPR132, NRSN1, CCL17, SLC6A20, UROC1, SSPN, CHAC2,
SMAD9, TEKTIP1, RAD51AP2, VNN2, CFAP52, GDF10, PLAAT4, PCDHAC1, BTBD16, VSIG10L2, UQCRC1, CHD5, MMP3, GCKR, SAMD4B, CISH, ZBTB39, SCGN, OTUD6A, SQSTM1, KCNK4, SNX25, LIAT1, FGF16, CPLX4,
TNFRSF9, ADD2, LDLRAD2, NDP, DLK2, SLC4A9, CHAT, TSHZ1, ISL1, THTPA, THOC5, PLPP4, DKK1, MATN4, NECTIN4, ESR1, EFCAB3, PSMB10, ULBP2, PHYKPL, NLRC5, CARD18, DPRX, TAS2R19, CORO6,
FOXK2, ADGRG7, OR56A4, MYZAP, C1orf105, PTCRA, EXOSC10, LGALS2, CKM, RAET1E, CFAP206, CAMK1G, TMEM71, ENOPH1, UGT1A8, GOLGA6B, GRIN1, PCDHGA4, LOC124902694, RSPH10B2, PRSS21, LRCOL1, PPFIA2, MYLK2, TCHH,
TP53AIP1, COL19A1, BIRC3, POTEF, ARL13A, TNFRSF11A, CCDC196, GPR50, SLCO1C1, PITX1, UPK3A, SGCA, PCDHGB5, P2RY13, MUC7, QNG1, GREM1, MSI1, CATSPERT, CTRL, PAGE2B, SLC6A18, ZFP57, AKNAD1, XPNPEP2,
UMAD1, ALDH3A1, SAMD11, TSKS, SLC6A1, EPO, TBPL2, MPL, DQX1, SLC61A1, FNDC1, PPIP5K1, SDSL, GCOM1, NTN3, RNF148, SAMD7, DNAAF4, MROH2B, UBXN10, SLC43A2, LEP, NR5A1, GC, LAMP5,
PKDCC, TRIM29, TRPM1, SLC2A7, PPBP, KNG1, OPTC, TIMM23B, ZBTB21, MAGED4, GPR34, EPHA2, RASGRF1, GBP6, TTPA, DNAJB13, GRK7, PIK3R6, LRRC25, NPFFR2, OIT3, PNKP, FETUB, GTF3C3, SLC22A8,
LYPLA2, WFDC9, TIMM17B, OPRM1, CHST5, DCAF8L2, ORM2, TSKU, TGM2, AGO1, AZGP1, CASP4, CHP2, OR6F1, TRIAP1, SMIM41, KCNJ9, AMMECR1, ADAM2, WDR53, CCDC27, PARP3, IDI2, AKAP14, KRT3,
ADAM8, C3orf52, CLIC6, NPM2, C2CD4B, AKR1C8, PHYHIPL, SMIM47, TBX1, HHIPL2
